Organism: Homo sapiens
Source: Enrichr library LINCS L1000 Chem Pert
Set type: genes differentially expressed after treatment with a drug or compound
Resource: https://clue.io/

Up-regulated or higher (132):
- AKR1B10 (aldo-keto reductase family 1 member B10)
- AKR1C1 (aldo-keto reductase family 1 member C1)
- AKR1C2 (aldo-keto reductase family 1 member C2)
- AKR1C3 (aldo-keto reductase family 1 member C3)
- ALDOC (aldolase, fructose-bisphosphate C)
- ASAH1 (N-acylsphingosine amidohydrolase 1)
- ATP2B1 (ATPase plasma membrane Ca2+ transporting 1)
- ATP6V1A (ATPase H+ transporting V1 subunit A)
- ATP6V1C1 (ATPase H+ transporting V1 subunit C1)
- ATP6V1D (ATPase H+ transporting V1 subunit D)
- BHLHE40 (basic helix-loop-helix family member e40)
- BLVRB (biliverdin reductase B)
- BNIP3L (BCL2 interacting protein 3 like)
- C6orf62 (chromosome 6 open reading frame 62)
- CCNG2 (cyclin G2)
- CD163 (CD163 molecule)
- CD36 (CD36 molecule (CD36 blood group))
- CHI3L1 (chitinase 3 like 1)
- CHST15 (carbohydrate sulfotransferase 15)
- CLDND1 (claudin domain containing 1)
- CLU (clusterin)
- CSTB (cystatin B)
- CTSA (cathepsin A)
- CTSB (cathepsin B)
- CTSL (cathepsin L)
- CYB5R1 (cytochrome b5 reductase 1)
- CYP1B1 (cytochrome P450 family 1 subfamily B member 1)
- CYP4B1 (cytochrome P450 family 4 subfamily B member 1)
- CYP51A1 (cytochrome P450 family 51 subfamily A member 1)
- DDX17 (DEAD-box helicase 17)
- DMAC2L (distal membrane arm assembly component 2 like)
- DSP (desmoplakin)
- ENO2 (enolase 2)
- EPHX1 (epoxide hydrolase 1)
- F13A1 (coagulation factor XIII A chain)
- FABP4 (fatty acid binding protein 4)
- FDFT1 (farnesyl-diphosphate farnesyltransferase 1)
- FGF9 (fibroblast growth factor 9)
- FOXO4 (forkhead box O4)
- FTH1 (ferritin heavy chain 1)
- FUCA1 (alpha-L-fucosidase 1)
- G6PD (glucose-6-phosphate dehydrogenase)
- GABARAPL2 (GABA type A receptor associated protein like 2)
- GCLC (glutamate-cysteine ligase catalytic subunit)
- GLUL (glutamate-ammonia ligase)
- GNPDA1 (glucosamine-6-phosphate deaminase 1)
- GPR137B (G protein-coupled receptor 137B)
- GPX2 (glutathione peroxidase 2)
- GRN (granulin precursor)
- H2AC6 (H2A clustered histone 6)
- H2BC21 (H2B clustered histone 21)
- H2BC4 (H2B clustered histone 4)
- H2BC5 (H2B clustered histone 5)
- H3C10 (H3 clustered histone 10)
- HACD1 (3-hydroxyacyl-CoA dehydratase 1)
- HBP1 (HMG-box transcription factor 1)
- HEXB (hexosaminidase subunit beta)
- HLA-DQA1 (major histocompatibility complex, class II, DQ alpha 1)
- HLA-E (major histocompatibility complex, class I, E)
- HMGCR (3-hydroxy-3-methylglutaryl-CoA reductase)
- HMGCS1 (3-hydroxy-3-methylglutaryl-CoA synthase 1)
- HMOX1 (heme oxygenase 1)
- HS2ST1 (heparan sulfate 2-O-sulfotransferase 1)
- IDI1 (isopentenyl-diphosphate delta isomerase 1)
- IDS (iduronate 2-sulfatase)
- IFI6 (interferon alpha inducible protein 6)
- INSIG1 (insulin induced gene 1)
- KDM3A (lysine demethylase 3A)
- KLHL24 (kelch like family member 24)
- KLHL9 (kelch like family member 9)
- KYNU (kynureninase)
- LAMP1 (lysosome associated membrane protein 1)
- LAMP2 (lysosome associated membrane protein 2)
- LAPTM4B (lysosomal protein transmembrane 4 beta)
- LEPROT (leptin receptor overlapping transcript)
- LGALS3 (galectin 3)
- LPIN1 (lipin 1)
- LSS (lanosterol synthase)
- MAP1LC3B (microtubule associated protein 1 light chain 3 beta)
- MARCHF6 (membrane associated ring-CH-type finger 6)
- ME1 (malic enzyme 1)
- MME (membrane metalloendopeptidase)
- MSMO1 (methylsterol monooxygenase 1)
- MT1X (metallothionein 1X)
- N4BP2L2 (NEDD4 binding protein 2 like 2)
- NEAT1 (nuclear paraspeckle assembly transcript 1)
- NEBL (nebulette)
- NEU1 (neuraminidase 1)
- NPC2 (NPC intracellular cholesterol transporter 2)
- NQO1 (NAD(P)H quinone dehydrogenase 1)
- PBXIP1 (PBX homeobox interacting protein 1)
- PCDH9 (protocadherin 9)
- PI3 (peptidase inhibitor 3)
- PLA2G15 (phospholipase A2 group XV)
- PLD3 (phospholipase D family member 3)
- PRAF2 (PRA1 domain family member 2)
- PRKAR1A (protein kinase cAMP-dependent type I regulatory subunit alpha)
- PSAP (prosaposin)
- RAP1GAP (RAP1 GTPase activating protein)
- RAP2A (RAP2A, member of RAS oncogene family)
- RHOQ (ras homolog family member Q)
- RRAGC (Ras related GTP binding C)
- RRAGD (Ras related GTP binding D)
- S100A8 (S100 calcium binding protein A8)
- SAT1 (spermidine/spermine N1-acetyltransferase 1)
- SC5D (sterol-C5-desaturase)
- SCD (stearoyl-CoA desaturase)
- SCPEP1 (serine carboxypeptidase 1)
- SELENOP (selenoprotein P)
- SERINC3 (serine incorporator 3)
- SIRT3 (sirtuin 3)
- SNN (stannin)
- SPP1 (secreted phosphoprotein 1)
- SQLE (squalene epoxidase)
- SQSTM1 (sequestosome 1)
- STXBP1 (syntaxin binding protein 1)
- TPP1 (tripeptidyl peptidase 1)
- TPST2 (tyrosylprotein sulfotransferase 2)
- TRIB2 (tribbles pseudokinase 2)
- TSC22D3 (TSC22 domain family member 3)
- TSKU (tsukushi, small leucine rich proteoglycan)
- TSPAN31 (tetraspanin 31)
- TTC3 (tetratricopeptide repeat domain 3)
- TUBB2A (tubulin beta 2A class IIa)
- TUBB2B (tubulin beta 2B class IIb)
- UBL3 (ubiquitin like 3)
- UCHL1 (ubiquitin C-terminal hydrolase L1)
- VDAC1 (voltage dependent anion channel 1)
- WDR19 (WD repeat domain 19)
- WIPI1 (WD repeat domain, phosphoinositide interacting 1)
- WSB1 (WD repeat and SOCS box containing 1)
- ZNF91 (zinc finger protein 91)

Down-regulated or lower (168):
ACTA2, ACTG2, ALDH1A3, ANXA1, APOBEC3B, AQP3, ARHGDIB, ASF1B, ASPM, ATAD2, AURKA, AXL, BAZ1A, BIRC5, BRCA1, BUB1, CCL2, CCN1, CCNA2, CCNB2, CCND2, CCNE2, CDC20, CDC6, CDCA4,
CDK1, CDKN2C, CENPN, CENPU, CEP55, CKS1B, CKS2, COL15A1, COL3A1, COL4A1, COL4A2, CTNNAL1, CXCL1, CXCL14, CXCL2, CXCL8, DDAH1, DDB2, DLGAP5, DLK1, DNAJC9, DTL, E2F8, ECT2, EFEMP1,
EFS, ELANE, EZH2, FANCI, FEN1, FILIP1L, FOSL1, FOXM1, FST, GALNT3, GGCT, GINS1, GINS2, GPRC5A, HELLS, HJURP, HMGB2, HMMR, HOXB7, HOXC6, IFI16, IFRD2, IGF2BP3, IGFBP3, IGFBP7,
ITM2A, KIF11, KIF14, KIF18B, KIF20A, KIF23, KIF4A, KLF4, LDHB, LMNB1, LPAR1, LSM5, LTF, MAD2L1, MAPK13, MCAM, MCM10, MCM2, MCM3, MCM4, MCM5, MCM6, MCM7, MELK, MKI67,
MYC, NCAPG, NEK2, NFIB, NIBAN1, NMI, NOLC1, NOP16, NUSAP1, P3H2, PBK, PCLAF, PLAAT4, PLAC8, PLK1, PLK4, POLE2, POLR2I, POSTN, PPARG, PRC1, PSPH, RACGAP1, RAD51, RAD51AP1,
RAI14, RFC2, RFC3, RFC4, RGS2, RRM1, RRM2, SFRP1, SHCBP1, SKP2, SLC4A4, SMC2, SMC4, SNRPD1, SPATS2L, SPC25, SPDL1, SPINK5, SRM, STMN1, SUV39H1, TACC3, TFPI2, TGFA, TGM2,
TK1, TMPO, TNC, TNFAIP6, TOP2A, TPRKB, TPX2, TRIM14, TRIP13, TSPAN8, TTK, TUBA4A, TYMS, USP1, VRK1, WNT5A, YKT6, ZWINT

Gene list: LJP005 HCC515 24H-NU-7441-10
